Organism: Homo sapiens
Source: Harmonizome dataset LINCS L1000 CMAP Signatures of Differentially Expressed Genes for Small Molecules
Set type: small molecule perturbation
Association: gene-small molecule associations by differential expression of gene following small molecule perturbation
Measurement: gene expression by L1000 assay

Increased expression (57):
EIF5A DDIT4 VEGFA ARMCX1 HOXA5 GCLC BMP2 ARID4B PCK1 FGR MT1G ZFP36 SC5D TCEAL9 ID3 BCL6 CD9 BTG2 OLFM1 IFRD1 MT1X DDIT3 VTCN1 H2AC25 SERPINB2
CHIC2 KRT5 BEX4 GABARAPL1 DEPP1 PCSK5 GAS6 RB1CC1 CCK SFRP1 RGCC MAFB BEX1 IRF1 MECOM TRIM36 ADM MT1E SLC2A3 MAFF CADM1 1060P11.3 NRGN AQP1 FCER1G
GADD45B ZNF423 COL15A1 KRT14 NUPR1 FXYD3 CD24

Decreased expression (70):
- STEAP1 (STEAP family member 1)
- DLGAP5 (DLG associated protein 5)
- TNIK (TRAF2 and NCK interacting kinase)
- FGB (fibrinogen beta chain)
- TCN1 (transcobalamin 1)
- MALT1 (MALT1 paracaspase)
- RPS11 (ribosomal protein S11)
- LANCL1 (LanC like glutathione S-transferase 1)
- AURKA (aurora kinase A)
- MIOS (meiosis regulator for oocyte development)
- SLC5A6 (solute carrier family 5 member 6)
- MAD2L1 (mitotic arrest deficient 2 like 1)
- GATM (glycine amidinotransferase)
- ANXA6 (annexin A6)
- PUF60 (poly(U) binding splicing factor 60)
- MARCKSL1 (MARCKS like 1)
- ZBTB20 (zinc finger and BTB domain containing 20)
- SHCBP1 (SHC binding and spindle associated 1)
- CLIC4 (CLIC family member 4)
- COX11 (cytochrome c oxidase copper chaperone COX11)
- TGFBI (transforming growth factor beta induced)
- PROS1 (protein S)
- ADGRA3 (adhesion G protein-coupled receptor A3)
- RRM2 (ribonucleotide reductase regulatory subunit M2)
- PDE4B (phosphodiesterase 4B)
- BIRC5 (baculoviral IAP repeat containing 5)
- POLE2 (DNA polymerase epsilon 2, accessory subunit)
- BIN1 (bridging integrator 1)
- MET (MET proto-oncogene, receptor tyrosine kinase)
- CCND1 (cyclin D1)
- PDIA4 (protein disulfide isomerase family A member 4)
- RHOBTB3 (Rho related BTB domain containing 3)
- RRP12 (ribosomal RNA processing 12 homolog)
- LPL (lipoprotein lipase)
- CENPA (centromere protein A)
- PRKCA (protein kinase C alpha)
- ASCC3 (activating signal cointegrator 1 complex subunit 3)
- PDIA6 (protein disulfide isomerase family A member 6)
- CP (ceruloplasmin)
- RSAD1 (radical S-adenosyl methionine domain containing 1)
- TSPAN13 (tetraspanin 13)
- TM4SF1 (transmembrane 4 L six family member 1)
- AGT (angiotensinogen)
- TGFBR2 (transforming growth factor beta receptor 2)
- HLTF (helicase like transcription factor)
- TENT5A (terminal nucleotidyltransferase 5A)
- TOP2A (DNA topoisomerase II alpha)
- GLB1 (galactosidase beta 1)
- UGT2B28 (UDP glucuronosyltransferase family 2 member B28)
- MKI67 (marker of proliferation Ki-67)
- PLK1 (polo like kinase 1)
- PCCB (propionyl-CoA carboxylase subunit beta)
- CDKN3 (cyclin dependent kinase inhibitor 3)
- ABCE1 (ATP binding cassette subfamily E member 1)
- NOLC1 (nucleolar and coiled-body phosphoprotein 1)
- BUB1 (BUB1 mitotic checkpoint serine/threonine kinase)
- SORL1 (sortilin related receptor 1)
- NES (nestin)
- CTSG (cathepsin G)
- SPRY2 (sprouty RTK signaling antagonist 2)
- CXCL8 (C-X-C motif chemokine ligand 8)
- ITM2A (integral membrane protein 2A)
- MACF1 (microtubule actin crosslinking factor 1)
- ENOPH1 (enolase-phosphatase 1)
- PBK (PDZ binding kinase)
- ADH5 (alcohol dehydrogenase 5 (class III), chi polypeptide)
- CCNA2 (cyclin A2)
- CASP6 (caspase 6)
- KIF20A (kinesin family member 20A)
- DUSP6 (dual specificity phosphatase 6)

Set: BRD-U25771771_-666_HEPG2_6.0_h_10.0_um
